Organism: Mus musculus
Source: Enrichr library RNAseq Automatic GEO Signatures Mouse
Set type: genes differentially expressed between conditions of a GEO RNA-seq study

Up-regulated or higher (250):
AC133103.1, Acadm, Acsl5, Actn1, Ahsa1, Als2, Apoe, Arl2bp, Atp5f1c, Atp5f1e, Atp5mj, Atp5pd, Atp6v0e, Batf, Bax, Bcl2a1b, Bcl2a1d, Blzf1, Bola2, Borcs8, Bud31, Ccdc107, Ccdc28b, Ccl17, Cd300lf,
Cd3g, Cd48, Cd53, Cd72, Cd83, Cenpv, Cfdp1, Chchd2, Ciao2a, Clic1, Clta, Cnot8, Coa3, Commd1, Coprs, Cops9, Cox16, Cox4i1, Cox6b1, Cox7a2, Cox7c, Cyba, Dctpp1, Dhrs3, Dmxl2,
Dnaaf10, Dnajc15, Dynlt1b, Eef1b2, Eef1d, Eif3k, Eif3m, Eif4a1, Eipr1, Emg1, Eno3, Erp29, Esd, Etfb, Exosc4, Fdx2, Fis1, Frg1, Gadd45g, Gbp2, Gbp2b, Gcsam, Gimap4, Gimap7, Glrx3,
Gm10146, Gm10275, Gm15500, Gm15772, Gm21992, Gm3055, Gm9625, Gpr176, Gpr183, Gpx1, Gpx4, Grcc10, Grpel1, H2-Ea, H2ac19, H2ac20, H3c2, H4c12, H4c2, H4c8, H4c9, Hexa, Hint2, Hspd1, Ighg1,
Immp1l, Irag2, Irf1, Izumo1r, Lamtor4, Lck, Ldha, Lifr, Lmo7, Lpxn, Mcam, Mfap1a, Mix23, Mreg, Mrpl11, Mrpl21, Mrpl23-ps1, Mrpl33, Mrpl9, Mrps14, Mrps16, Mrps21, Mrps31, Mrps28, Ms4a4c,
Ms4a6c, Myl6, Nans, Ncapd2, Ndufb4, Nfil3, Ngdn, Nme1, Nop10, Oat, Ormdl2, Pdcd6, Pfdn1, Pfdn5, Pfdn6, Phb1, Pih1d1, Pin1, Polr2g, Polr2h, Polr2j, Polr3k, Ppia, Ppie, Prdx1,
Prdx2, Psma1, Psma3, Psma4, Psma5, Psma6, Psma7, Psmb1, Psmb10, Psmb3, Psmb5, Psmb8, Psmd10, Psmd4, Psmd6, Psme2, Psmg4, Pycard, Rack1, Ran, Rbx1, Renbp, Rpl11, Rpl14, Rpl15,
Rpl18, Rpl27-ps3, Rpl3-ps1, Rpl32, Rpl34, Rpl35, Rpl37, Rpl37a, Rpl41, Rpl7a, Rpl9, Rplp1, Rplp2, Rps10, Rps11, Rps12-ps3, Rps14, Rps15a, Rps16, Rps17, Rps18-ps5, Rps19, Rps2-ps10, Rps21, Rps23,
Rps23-ps1, Rps28, Rps3a2, Rps4x, Rps6, Rps7-ps3, Rpsa, Samsn1, Sat1, Sdhd, Sem1, Serpina3g, Serpinb6b, Sft2d1, Slc25a19, Slc25a5, Slpi, Snrpd1, Snrpd2, Snx5, Sp140l2, Srp14, Ss18l2, Ssna1, Stard3nl,
Supt4a, Taldo1, Tcp1, Timm13, Tmem128, Tmem14c, Tmem208, Tmsb4x, Tomm5, Tomm7, Tpi1, Tspo, Ttc33, Tubb4b, Txnl1, Txnl4a, Ubb, Uqcc2, Uqcr10, Uqcr11, Uqcrh, Vamp5, Vamp8, Vdac3, Zwint

Down-regulated or lower (250):
Ctnna1, Sipa1, Igkv4-80, Med16, Zbtb10, Herc3, Ttbk2, Samd10, Marf1, Zfp658, Ipcef1, mt-Co1, Kctd12, Lpp, Notch2, Mfhas1, Wnt10a, Igkv4-55, Zmiz1, Ighv1-9, Jhy, Lurap1, Ighv1-71, Arid3a, Mical3,
Ighv2-9-1, Ighv1-55, Zfp821, Man2a1, Rhbdf2, AIM1, Vars1, Itpr3, Ighv1-72, Mllt6, Ehd3, Phlpp1, Plcg1, Ctps2, Tcf3, Hdac5, Zbtb7a, Prdm9, Rasgef1b, Taok2, Zbtb4, Sfi1, Ttc28, Cad, Foxp1,
Rmnd5b, Map3k3, Igkj5, Ube2o, Sh2b3, Antxr2, Ptprj, Wasf2, GM14548, Adam19, Anxa11, Trps1, Ccdc88c, Sorl1, Dnah8, Sbk1, Klhl14, Plec, Mboat7, Prdm2, Pax5, Xpr1, Man2a2, Pip4k2b, Abca2,
Chst3, Sipa1l2, Patz1, Zdhhc8, Igkv4-53, Ighv2-2, Pacs1, Ttc7, Smarcc2, Mark2, Prr5, Ighv1-22, Igkv8-16, Phf12, H2-Q5, Pira1, Prrc2a, Abl1, Rgl2, Igkv8-27, Gm15280, 5031439G07Rik, Upf1, Ankrd11, Igkv1-117,
Ppp1r9b, Slfn5, Tnk2, Acad10, Crim1, Fbf1, Ndst1, Ssh2, Csprs, Pira2, Igkv12-44, Spata13, Glo1-ps, Igkv4-74, Ighv6-6, Hck, Tle3, Abtb2, Foxk1, Lynx1, Sugp2, Zfp710, Ahnak2, Brwd1, Ints1,
AC125149.1, Pirb, Cd93, Gm20696, Carmil2, Gigyf1, Igkv2-109, Ccdc86, Ciz1, Ighm, Pik3c2b, Capn2, Mrps15, Smad3, Arap1, Pcnx3, Adcy9, Trim7, Arhgef11, Igkv9-120, Ripk2, Cux1, Ighv1-78, Zc3h7b, Afap1,
AC168977.1, Iqsec1, Nrm, Slc66a3, Mprip, AC149090.1, Cr2, Dennd3, Rasgrp1, Srp54b, Chic1, Chst15, Klf13, Cnot12, AC133103.7, Helz2, Smarca2, Pxn, Asph, Dip2c, Ano6, Cd2ap, Ighv13-2, Ets2, Arhgef12,
Prdm1, Ighv1-12, Llgl1, Egr1, Pkd1, Serinc5, Map3k11, Prkcq, Zc3h4, Mef2d, Igkv6-13, Ighv1-42, Arhgap35, Zfp781b, Igkv8-30, Kdm4b, Pi4k2a, Cplx2, Cd36, Arhgef2, Kif21b, Scd1, Fam177a, Rexo1, Ighv3-6,
Tnrc18, Tbc1d9, Ptk2b, Cd79a, Hipk1, Piezo1, Dnaaf5, Ptpn14, Ncdn, Bahd1, Atg2a, Cacna1i, Igkv3-2, Ebf1, Cdk13, Thbd, Irf2bpl, Arid1b, Rasgrp2, Gm15433, Cic, Lpcat2, Traf3ip2, Traf3, Ighv5-17,
Sbf1, Zfp831, Fcgr2b, Ighv5-9-1, Igkv6-32, Calhm2, Lats2, Edaradd, Rhob, Camk1d, Prkcb, Icosl, Crtc1, Rnpepl1, Flnb, Mcm3ap, Igkv8-24, Tkfc, Cpm, Bcl11a, Cyfip2, Zswim8, Irgq, Brd4, Sox5

Gene list: Ctla-4 B-1A Immune Tolerance GSE161409 2
Study: GSE161409
